# valproic acid mus musculus gpl6246 gse23956 chdir

Organism: Mus musculus
Source: Enrichr library Drug Perturbations from GEO 2014
Set type: genes differentially expressed after treatment with a drug or compound
Resource: http://www.ncbi.nlm.nih.gov/geo/

Up-regulated or higher (19):
- Msantd3 (Myb/SANT-like DNA-binding domain containing 3)
- Fgf17 (fibroblast growth factor 17)
- Pdzd4 (PDZ domain containing 4)
- Prmt8 (protein arginine N-methyltransferase 8)
- Prdm14 (PR domain containing 14)
- Vwa3b (von Willebrand factor A domain containing 3B)
- Pramel7 (PRAME like 7)
- Mup6 (major urinary protein 6)
- Enpp3 (ectonucleotide pyrophosphatase/phosphodiesterase 3)
- LOC100502924
- BC028528 (cDNA sequence BC028528)
- Slc28a1 (solute carrier family 28 (sodium-coupled nucleoside transporter), member 1)
- Dpp4 (dipeptidylpeptidase 4)
- Slc7a3 (solute carrier family 7 (cationic amino acid transporter, y+ system), member 3)
- Mcf2 (mcf.2 transforming sequence)
- Kat2b (K(lysine) acetyltransferase 2B)
- Slc5a11 (solute carrier family 5 (sodium/glucose cotransporter), member 11)
- Lefty2 (left-right determination factor 2)
- Rnu2-10 (U2 small nuclear RNA 10)

Down-regulated or lower (31):
Nefm, Sgcb, Slc7a8, Scin, Egr1, Clu, Trdn, Slc16a7, Tspan7, Capn6, Nnat, Meioc, Arhgap18, Usp17ld, Tcaf2, Itga8, H1f0, Mal2, Dennd4a, Tmem92, Prkcb, Slc17a7, Tex15, Aldh1a2, Gpm6a,
Hmcn1, Enpp1, Alox15, H2ac1, Elovl2, Mcoln3

Study: GSE23956
